Set: CENPU
Species: Homo sapiens
Database: Harmonizome dataset LINCS L1000 CMAP CRISPR Knockout Consensus Signatures
Link: https://ncbi.nlm.nih.gov/gene/79682
Set type: gene perturbation
Association: gene-gene associations by differential expression of gene A following perturbation of gene B
Measurement: gene expression by L1000 assay

Increased expression (249):
SSBP2, ACAT2, RPS4Y1, SIRT3, GNAQ, NELL2, HS2ST1, SORL1, PTGS2, SCNN1A, COPS7A, KIF20A, NPTX2, RETREG1, HIP1, MAP7, RGCC, ARHGDIB, CACNA2D2, AUTS2, TOMM20, SNX13, FCER1A, KDM5D, CDCA3,
SFTPD, PCSK1, OBSL1, FBXO11, IGFBP2, HOXC10, RNF130, STAT3, SLC39A8, DHRS3, WNT5A, SCGB1A1, CMTM6, HERPUD1, BCLAF1, RAD51AP1, PITPNC1, CHST1, SHB, DSCC1, STEAP3, CIT, NRGN, TTC3, CD9,
TPM4, CNPY3, DHCR24, ERBB3, MSLN, SPC25, CALM3, EPN2, CRLF1, IGSF3, SFTPC, CES1, DENND1B, NVL, MYBL2, ADCY1, VANGL1, ENO2, ENC1, ATN1, GALNT14, NCAPD2, GPR183, CRYM, BCAT2,
GNPTAB, IPO13, SLC3A1, OLFM1, IFT57, H2AZ2, BUB1B, KIF11, OIP5, PLK1, LRRC23, KCTD12, FAM120A, ZNF395, RBM34, PHB2, IQCE, GNAI1, CHI3L1, COL1A2, SV2A, FOXC1, AURKB, HOMER2, PRUNE2,
RGS10, SOSTDC1, VWA1, CBS, CD1E, HNRNPH3, NR4A2, HNRNPUL1, HLA-DPA1, BCL11A, RFC2, MPO, TGFB1, SHROOM2, PGAP1, SEPTIN9, RAB40B, TLN1, YEATS4, PLCB1, PDE9A, FNBP1, FLRT3, PLEKHA1, CTDSPL,
SRD5A1, PER1, CBX5, IPO9, ARG2, RIC8A, NUCKS1, FBXW2, DEAF1, TGFA, SUMO3, HPN, IDH2, FBP1, DSTN, DONSON, RBM3, MUC16, IFRD2, DHFR, PTTG1IP, PEX5, NPR3, FOLR1, AGTPBP1,
NT5DC2, SRSF7, FBXO21, IRX5, CD1B, BPHL, EMP2, BPIFA1, TPI1, KAZN, FAM149A, ARID1A, VIPR1, NME4, SPAG5, PSRC1, NRXN2, POLG2, ATP1A1, KIF5B, LAMP3, GNAO1, RABIF, SPOCK2, FCN3,
ARL3, NDRG1, NKX2-1, GMCL1, EXPH5, RSL1D1, ADCY3, PKP4, BCAT1, ERC1, CEP70, PTK2, SFTPA2, ANP32B, PCP4, PON3, MUC4, KIF23, NDNF, MAP2K6, AKAP8, LMNB2, MSH2, PBX3, FAM168B,
MPZL2, HRAS, STRN4, DHTKD1, PRKCB, TMEM231, APMAP, FBXO5, DLGAP5, LMNB1, MCM3AP, TARBP1, SET, TSC22D1, SIGIRR, SLC35E2B, CHKB, SLC25A6, USP13, RERE, EIF1AY, KIF14, FOXG1, MLF2, PRKCA,
FARP1, IL27RA, SLC22A4, PAK4, NKX2-2, DLEU1, STUB1, HLA-DQA1, CD74, NOP56, PROM1, NIP7, CYP2B6, HACD1, CELSR1, MSH3, BAX, CCNB2, A2M, MAN1A2, WFDC2, PRMT2, PLPPR1, ALDH5A1

Decreased expression (250):
IFI27, IFI6, RSAD2, MT1E, FABP4, SCGB2A2, IFIT3, IFI44L, KRT14, DCN, TFF3, ISG15, SCGB1D2, ISG20, MT1G, MT1X, SFN, ADIRF, IFIT1, CFD, MX1, SLC16A1, MT1H, CRYAB, CTSK,
XIC, ADAMTS5, MFAP5, COL14A1, SERPINB5, OAS2, PDGFRL, EIF5A, ABCA8, DUSP5, CXCL11, PI3, KLF2, GJA1, MYBPC1, ADH1B, WASHC4, CAV1, XAF1, ACKR3, OASL, PLXNC1, BST2, AKAP12, PARP12,
EGR3, CXCL14, CXCL5, MT1F, CXCL10, HTR2B, OAS1, SLC12A2, IFIT2, PLAU, TCN1, GULP1, DIO2, FBLN1, EIF2S3, SFRP4, ECM2, CLU, SPTBN1, IFI35, CASP2, TM4SF4, CHAC1, MT1HL1, DNAJA3,
IL32, CNN3, AKR1B10, SLC39A14, HERC5, NRCAM, JCHAIN, FKBP11, ZEB2, IL1RN, PRSS3, UPP1, TSC22D2, FXYD3, ASPN, MX2, HEPH, ADIPOQ, TBX3, RIGI, GPX2, FIS1, IFIT5, RGS2, GCNT3,
KRT17, CEACAM1, MT2A, ADRA2A, HERC6, PDLIM5, OAS3, SPINK1, RNASE1, ATF3, HSPB8, REG1A, GNG11, OLFM4, PLS3, REG3A, TRIM29, IGF1, FABP5, SRPX, PLIN1, CD320, TIMM22, CDKN2A, SSR3,
EFNB2, TNFSF10, MME, RELB, MORC4, LRRC17, ANK2, REXO2, C1S, SCUBE2, TMEM140, OGN, COL5A2, TFF1, ISLR, SOX9, KRT23, NAV3, HMGCS1, CSRP2, LGALS4, OGT, PCK1, THBS1, SLC30A1,
CRCT1, CYBB, GCH1, CXCL12, REG1B, PDGFD, IRF7, RRAGD, KLK10, MAF, P2RY14, SAMD4A, IRF9, STC2, TM4SF1, SULT1C2, PLA2G2A, SPARCL1, SERPINB2, EMP3, CX3CR1, NEAT1, TUBB2A, LPAR1, CCL8,
MITF, ELK3, HMOX1, CTNNB1, IRS2, ANXA5, ZBTB20, ALDH1A1, AADAC, TUFT1, NEDD9, MMP1, GBP1, GOLGA8A, FCGBP, HOPX, MARCKS, NUTF2, AZGP1, SMAD3, NPY1R, PDGFRA, SORBS1, SRPX2, COL10A1,
TNNT1, IGFBP6, KDM5A, IFI44, VEGFC, CLEC3B, QDPR, HNRNPL, PCSK5, DEPP1, GMPR, CCN2, CCNA2, SPRR1B, GREM1, TSPAN14, PNISR, AKR1B1, TWIST1, EFEMP1, PCOLCE2, S100A14, SP110, AGTR1, ALOX5,
IGF1R, ASNS, HSPA1A, PJA1, PHF11, MMP11, GPX1, CRABP1, STT3A, PLAAT3, FSTL1, IRF1, CDH17, COX7A1, TPD52, SLC26A3, IMPA1, AHNAK2, BBX, ZFAND6, SSPN, F13A1, ATP5MF, TSPAN7, MCAM
